Organism: Homo sapiens
Source: Enrichr library SysMyo Muscle Gene Sets
Set type: genes differentially expressed in disease samples or models against controls
Resource: http://sys-myo.rhcloud.com/

Up-regulated or higher (139):
AMZ2P1, FNDC1, DENND4C, DPM3, CEBPZOS, THAP6, PDGFD, CASD1, MICU3, RGN, TMEM230, ANOS1, PPDPF, PURA, C1orf54, LUM, GHR, SLC40A1, ZNF83, LETMD1, EVL, CISD1, PKD2, ASPN, CHMP5,
RP5-1068E13.7, THYN1, PLAGL1, GPALPP1, SLC66A3, ATG14, ZNF706, COA5, LINC00205, ZFP90, TMEM60, BBS4, LRRC17, LINC03011, ERLIN2, TRIL, MXRA5, ANKRA2, IFI44L, OGN, HMGB2, CCDC28A, GLOD4, NBL1, PNISR,
STXBP1, OIP5-AS1, OMD, ARMCX3, NIFK-AS1, ILF3-DT, XAF1, CENPC, C11orf71, BMP4, AL590762.6, MEX3D, TCF4, SLC35A1, ZFAND5, C15orf40, ATG4C, PLSCR4, RP11-285J16.1, TCFL5, CSAD, CETN3, TSPAN7, IDS, ZBTB26,
KLHDC9, ZNF14, TCF7L2, AKR7A2, COQ5, RAB28, KBTBD3, SNAPIN, ZBTB44, SGCE, SMOC2, COX6C, DPY30, MCM4, DPT, PAXIP1-DT, ZNF518A, ZCRB1, IFT38, ZNF302, PRTFDC1, TMEM14A, GLIS1, ZEB1-AS1, MIMS2,
TXNDC16, THAP10, RNF170, ITGBL1, PTN, RP11-700N1.1, ASAP2, MAFG, ALDH9A1, GLT8D2, SH3BGRL, RCBTB2, ECM2, RP11-159G9.5, UNC50, IMMP1L, LHFPL6, WASHC3, ARV1, ACYP1, CPE, DLST, TTC17, TMEM140, RP9,
NR3C1, SULF1, MED6, IFT25, MINDY2, TMCC1, FMR1, ZNF43, NDN, NEMF, POLK, HNRNPL, MIGA1, H4C3

Gene set: MGS443 Human left ventricle ischemic cardiomyopathy v healthy GSE1145
Study: GSE1145
